# CPC006 HT29 24H-sb 216763-10.0

Organism: Homo sapiens
Source: Enrichr library LINCS L1000 Chem Pert
Set type: genes differentially expressed after treatment with a drug or compound
Resource: https://clue.io/

Up-regulated or higher (81):
ZNF132 AKAP13 AASS TSPAN3 ERGIC3 ITGB4 CCND2 ESR1 VCL SPAG7 GM2A ZXDC POLD4 ZXDB P4HA2 DDX4 RPS5 CLN3 CDHR1 ATN1 CASKIN2 H2BC4 TAF1A C1orf116 BTG3
PKLR KIF15 HDGFL3 ITGA4 BIN3-IT1 FBXL14 DCAF10 PLS1 ANKRD12 IFT81 ADAT1 HIF3A BNC2 POP4 ARHGAP11A ERLIN1 CCL25 ANK1 AQP1 CD6 CD81 CACNA1D AOX1 SIRT3 LAMB4
CDC42EP1 CRELD1 EP300 BET1 TOX4 CORIN RAD50 VAV3 AGO2 CENPN ITCH KIAA0753 ADH5 ALDH1A3 ODR4 ZC3H7B MBNL2 CLDN7 CMKLR1 FAM13B LMF2 F13B INKA2 TRAP1 CDC14A
EHD1 ABCA1 TCF12 DUSP3 ATP2B2 PPFIBP2

Down-regulated or lower (123):
- CHD5 (chromodomain helicase DNA binding protein 5)
- CRYGC (crystallin gamma C)
- DHRS12 (dehydrogenase/reductase 12)
- KCNQ2 (potassium voltage-gated channel subfamily Q member 2)
- CPOX (coproporphyrinogen oxidase)
- ANGEL2 (angel homolog 2)
- SMNDC1 (survival motor neuron domain containing 1)
- ARFGEF1 (ARF guanine nucleotide exchange factor 1)
- DHRS2 (dehydrogenase/reductase 2)
- ACRV1 (acrosomal vesicle protein 1)
- RREB1 (ras responsive element binding protein 1)
- CORO1A (coronin 1A)
- CLDN15 (claudin 15)
- CCKBR (cholecystokinin B receptor)
- AFF1 (ALF transcription elongation factor 1)
- H2BC8 (H2B clustered histone 8)
- PTGS1 (prostaglandin-endoperoxide synthase 1)
- NPAS1 (neuronal PAS domain protein 1)
- SHB (SH2 domain containing adaptor protein B)
- ITGA10 (integrin subunit alpha 10)
- MRPL24 (mitochondrial ribosomal protein L24)
- HSD17B11 (hydroxysteroid 17-beta dehydrogenase 11)
- CHRNG (cholinergic receptor nicotinic gamma subunit)
- TRAPPC6A (trafficking protein particle complex subunit 6A)
- LOX (lysyl oxidase)
- B4GALT1 (beta-1,4-galactosyltransferase 1)
- GAD2 (glutamate decarboxylase 2)
- ABCC6 (ATP binding cassette subfamily C member 6)
- CROCCP3 (CROCC pseudogene 3)
- CD80 (CD80 molecule)
- ATXN2L (ataxin 2 like)
- EYA2 (EYA transcriptional coactivator and phosphatase 2)
- EPM2A (EPM2A glucan phosphatase, laforin)
- EPRS1 (glutamyl-prolyl-tRNA synthetase 1)
- CPNE6 (copine 6)
- CCNF (cyclin F)
- FZD1 (frizzled class receptor 1)
- DENR (density regulated re-initiation and release factor)
- BRD4 (bromodomain containing 4)
- PPIG (peptidylprolyl isomerase G)
- CANX (calnexin)
- ATP6V0A1 (ATPase H+ transporting V0 subunit a1)
- DCTN5 (dynactin subunit 5)
- DPF2 (double PHD fingers 2)
- NPRL2 (NPR2 like, GATOR1 complex subunit)
- MRM1 (mitochondrial rRNA methyltransferase 1)
- APEH (acylaminoacyl-peptide hydrolase)
- NR2F6 (nuclear receptor subfamily 2 group F member 6)
- BEGAIN (brain enriched guanylate kinase associated)
- CDADC1 (cytidine and dCMP deaminase domain containing 1)
- SLC26A1 (solute carrier family 26 member 1)
- NPBWR2 (neuropeptides B and W receptor 2)
- ARHGAP35 (Rho GTPase activating protein 35)
- DMWD (DM1 locus, WD repeat containing)
- CYLD (CYLD lysine 63 deubiquitinase)
- PNLIPRP2 (pancreatic lipase related protein 2 (gene/pseudogene))
- L1CAM (L1 cell adhesion molecule)
- GTF2E2 (general transcription factor IIE subunit 2)
- COL4A3 (collagen type IV alpha 3 chain)
- ATP5PB (ATP synthase peripheral stalk-membrane subunit b)
- TOR1A (torsin family 1 member A)
- CHD8 (chromodomain helicase DNA binding protein 8)
- CCNA2 (cyclin A2)
- CUL5 (cullin 5)
- ALDH7A1 (aldehyde dehydrogenase 7 family member A1)
- ITGB4 (integrin subunit beta 4)
- CTSE (cathepsin E)
- EPB41L1 (erythrocyte membrane protein band 4.1 like 1)
- CALU (calumenin)
- COPS8 (COP9 signalosome subunit 8)
- RARB (retinoic acid receptor beta)
- SLC14A2 (solute carrier family 14 member 2)
- PTK2B (protein tyrosine kinase 2 beta)
- AURKA (aurora kinase A)
- KDSR (3-ketodihydrosphingosine reductase)
- CD82 (CD82 molecule)
- DDR2 (discoidin domain receptor tyrosine kinase 2)
- NPR2 (natriuretic peptide receptor 2)
- GRM4 (glutamate metabotropic receptor 4)
- YBX1 (Y-box binding protein 1)
- LAMB4 (laminin subunit beta 4)
- MISP (mitotic spindle positioning)
- ACTL7A (actin like 7A)
- TMED10 (transmembrane p24 trafficking protein 10)
- HNRNPH2 (heterogeneous nuclear ribonucleoprotein H2)
- FMO5 (flavin containing dimethylaniline monoxygenase 5)
- CLCA2 (chloride channel accessory 2)
- PMPCA (peptidase, mitochondrial processing subunit alpha)
- MTCL1 (microtubule crosslinking factor 1)
- ST3GAL6 (ST3 beta-galactoside alpha-2,3-sialyltransferase 6)
- COQ8A (coenzyme Q8A)
- ITGB3 (integrin subunit beta 3)
- ANK2 (ankyrin 2)
- RETREG2 (reticulophagy regulator family member 2)
- BMP10 (bone morphogenetic protein 10)
- ASMTL (acetylserotonin O-methyltransferase like)
- CDC14B (cell division cycle 14B)
- PLCB3 (phospholipase C beta 3)
- ARIH1 (ariadne RBR E3 ubiquitin protein ligase 1)
- GAR1 (GAR1 ribonucleoprotein)
- OPRM1 (opioid receptor mu 1)
- C1orf35 (chromosome 1 open reading frame 35)
- ZNF862 (zinc finger protein 862)
- CRYZ (crystallin zeta)
- BIRC2 (baculoviral IAP repeat containing 2)
- CYP51A1 (cytochrome P450 family 51 subfamily A member 1)
- MYO10 (myosin X)
- NOLC1 (nucleolar and coiled-body phosphoprotein 1)
- CTTN (cortactin)
- ADK (adenosine kinase)
- DOCK6 (dedicator of cytokinesis 6)
- TMT1A (thiol methyltransferase 1A)
- TGFBR2 (transforming growth factor beta receptor 2)
- NOVA1 (NOVA alternative splicing regulator 1)
- LINC00574 (long independently transcribed non-coding RNA 574)
- ODAD2 (outer dynein arm docking complex subunit 2)
- CLN5 (CLN5 lysosomal BMP synthase)
- FAM53B (family with sequence similarity 53 member B)
- HK1 (hexokinase 1)
- KAT2B (lysine acetyltransferase 2B)
- GNAO1 (G protein subunit alpha o1)
- EPOR (erythropoietin receptor)
- AGER (advanced glycosylation end-product specific receptor)
